# CVB3_9Hour-Infection_None_GSE697

Organism: Homo sapiens
Source: Harmonizome dataset GEO Signatures of Differentially Expressed Genes for Viral Infections
Set type: virus perturbation
Association: gene-virus associations by differential expression of gene following viral infection
Measurement: gene expression by microarray

Increased expression (300):
RPL28, CSRP1, CDKN1C, RPL32, RPS8, TAF5, NTSR1, LCAT, NFKBIA, ZNF44, GAPDH, RPL27, RPS23, GPRC5A, KIFC3, ID1, HOXC6, RPS18, ZBTB17, AKAP3, CKB, CLDN7, MS4A2, RPS12, ADM,
MAFF, PRKACG, RPS24, ZNF20, MAPK3, SPRY2, CEBPG, TOMM34, RPL12, BRD2, ISG15, FOS, STAB1, PCNA, RPS16, JMJD6, PDLIM7, DDX5, HERPUD1, CTCF, IP6K1, HMG20B, BTF3, RPL19, RPS20,
TMEM184B, MCF2L, MZF1, ADGRB3, DUSP6, PLK2, PGAM1, AKAP17A, RPL27A, CASR, CCNC, GSTT1, FUS, RSRC2, GADD45B, RECQL5, RPL14, RPS17, SERPING1, LDHB, INA, SIRPA, RPL5, ABCA12, RPL37,
CFD, PSMC4, SOX4, RPL10, CHST7, SRF, DDX11, LAD1, ATP5MC3, DGKQ, CITED2, GFPT2, HNRNPA1, MADD, CREM, RPL35, FNDC3A, RNF10, GCAT, MPHOSPH10, TAF1A, MT1X, RPS3A, SLC2A3, EIF4A2,
ATF4, RPL37A, CCT5, ELOB, SYT2, PPP2R2A, SFN, RPL11, PIM1, RPS28, SFI1, CCN1, NUPR1, TNFRSF10B, KRR1, ACOT8, MICAL3, BCAR3, TAFAZZIN, COQ9, JRK, RPL18, RPL9, TRIM13, SRSF1,
TNFRSF10C, VASH1, GOLGA2, TOB2, WNT6, CR1L, AMOTL2, SLC7A6, SAT1, GNL2, MAP2K3, EIF4A1, ARVCF, DOCK2, MED1, CD79A, RPL34, RPS6, HSPD1, IFNA10, PDAP1, DDX3X, PPP6R1, TGIF1, GUCY2D,
IFT54, RPS27A, ASMTL, MOG, TICAM1, PFDN5, RPP14, MRPL23, SDC4, GRM4, NCR2, PIM2, SNRPC, VAMP1, SNHG3, RHOC, RPS15, RPS19, SLC30A1, RIOK3, CCN2, RPL10A, RBM3, MCRS1, ABCA3,
TRMT1, MEF2D, GJC2, HCRT, ATP5F1D, NUCLEOLIN, KRT8, BLOC1S1, FUT1, SCGB1A1, ASCC2, MAN2C1, IER2, ATP6V1E1, ADAMTS2, TRH, GPT, TNPO3, FGFBP1, PPIE, PSMC5, OLFML2B, PCSK7, MT1H, RPS3,
RBM14, POLR2J, RPL24, GDF15, RND3, SREK1, DMWD, IMP4, KRT33A, PLCD1, SLC38A3, NDUFS6, CDH4, MIR124-1HG, MGP, TCOF1, RPLP0, RBPMS, TRAF2, DOHH, JUNB, RPS29, CD3E, LSM7, EPHA8,
THSD7A, GADD45A, MGLL, CCL4, CDK11A, FNBP4, STK17A, CEBPD, NUAK1, NEDD9, SLC4A7, BABAM2, RBFOX2, CDC42, CPSF4, PNO1, MKNK2, KLF5, CCNT1, MVK, HNRNPA2B1, DENND2B, WHAMM, IFRD2, WNT10B,
ZNF423, CHRNA2, CSDC2, E2F4, CHST3, RPS4X, EEF1G, CLSTN3, LRCH4, RPS21, FEN1, MPG, SOX13, TNNI2, KIF13B, DLX5, DUSP1, RPS5, CPT1B, SFPQ, CDKN2D, SV2A, PKP3, EFNA3, PSME2,
KRT18, GFAP, GABRE, RPL31, ZRSR2P1, POLR2L, CHRNA1, NTNG1, ABCB8, IGKC, NUBP1, RPS27, APC2, KDM5D, PUM3, STX10, RPS9, KMO, MYL12B, POLD4, PROP1, EIF3H, RHBDF1, DNAJC11, ZMYND10

Decreased expression (300):
TSG101, LAPTM4A, LBR, SQLE, CANX, CAP1, GNB5, GAS1, ATP1B3, RAD17, HNRNPH3, PARP1, HADH, TOMM20, NIPSNAP2, SEC63, MACROH2A1, SMARCA2, HNRNPA3, JAK1, EIF4B, CTSC, PRKDC, RRAGA, SLC39A8,
SDCBP, ARF3, SRD5A1, CHSY1, L1CAM, FAM120A, TMEM59, MINPP1, TOP2A, IGF2BP3, TBCB, UQCRC1, LANCL1, NAGA, FOLR1, ATP5F1C, SLC39A6, TNFSF9, SERPINB5, KIF11, ATP6V1A, SRGAP2, PSMD12, RALBP1, CCNB1,
SRSF10, FBLN1, PIKFYVE, INSL4, APPBP2, STXBP1, LETMD1, SLC35A1, RCN1, ZZZ3, PSMD10, XRCC5, SKIC3, PRKCI, IMPDH2, TAX1BP3, ATR, NUP160, TDG, RNMT, SEL1L3, PSME3, KTN1, RPA1, TPX2,
NSD2, CRYZ, SNRNP200, SRP54, PPL, AHSA1, PPP2R5C, TLE5, OXCT1, REEP5, PRDX3, LOX, AZIN1, SHMT1, LIG3, HNRNPC, URI1, CYFIP1, RXYLT1, CRTAP, PIP5K1B, BUB1, PPP1R26, IFT88, EBAG9,
SPTLC1, TRAM2, CD99, HSP90AA1, MXRA7, MFN1, ANP32A, MDH1, CTNNA1, PTBP1, VPS52, LPCAT1, NEFH, RPL30, NBN, SEPTIN10, MEGF9, RPL22, ADGRG2, CDC123, ACLY, HSP90B1, EMP3, HYAL1, PGRMC1,
GANAB, TMEM187, CCT8, HSPA13, TPD52L2, MTHFD1, SMARCC1, NDUFC1, VPS13B, SVEP1, C1D, TSPAN8, CASC3, PAM, ST13, CPOX, TFDP1, GTF2E1, STK25, PMF1, COPS2, UBE2G1, FAM20B, GLCE, CBR1,
LDHA, LRBA, AASDHPPT, MTMR1, ACAA2, CYP1B1, NDUFA2, RAC1, KAT7, AIMP2, IARS1, CLIC4, EXPH5, PIR, PSMD2, TMEM97, SLC3A2, ZCCHC14, LAMA3, APP, MBNL1, ACSL3, ICMT, CDK5, ARID5B,
TMX1, PTPN18, DPYSL2, AKAP9, PODXL, SCP2, LAPTM4B, EIF6, LIMS1, OIP5, PRDX4, MTX2, TRIM14, NUP133, P4HA1, SEC24C, POLA1, SOD1, CLSTN1, CAPG, NQO1, BMI1, SUCLA2, PTK2, FABP7,
RAB9A, RSU1, ZDHHC17, KIF14, CD24, TMEM41B, C5orf15, HIPK1, SVIL, SART1, TOX4, TRIM44, TCP1, SPAG7, TAF9, DAG1, GTSE1, ABI1, PCLAF, ALG8, ADCY6, GDI2, PARG, KDM3B, DYNC1I2,
ENDOD1, RTL8C, SECTM1, SELENOF, POLR3D, BLCAP, SPAST, CDC20, CDK9, MTREX, DNM1L, KYAT3, SIPA1L1, AVL9, PFAS, BTG1, RCOR1, SENP6, FZD6, CSE1L, DIAPH1, ACADM, WDR77, BPHL, KDELR1,
RSL1D1, TOR1B, PDCD10, TMED10, TRIM16, CLIP1, CYB5R1, PIK3R4, YES1, TAF2, NRIP1, UBAC1, ACAT2, CALD1, PDE4D, P2RY6, TSPAN3, PEX3, KDELR3, TCEAL1, UNG, RRP1B, ARRB2, JUP, THAP12,
CDC16, ABCG2, DNAJC13, COPA, SNRPD1, GABARAP, MRE11, MMUT, UBR2, CREB3L2, KIF2C, ANKRD17, MYO1B, DLEU1, RER1, EPRS1, MALT1, MTUS1, KRT7, MED13, DAD1, TMEM147, IMMT, EHBP1, TYRO3

Study: GSE697
Link: http://www.ncbi.nlm.nih.gov/geo/query/acc.cgi?acc=GSE697
